GCSH
Homo sapiens, Harmonizome dataset CM4AI KOLF21J CRISPRi Gene Perturbation Atlas

glycine cleavage system protein H (aminomethyl carrier). Degradation of glycine is brought about by the glycine cleavage system, which is composed of four mitochondrial protein components: P protein (a pyridoxal phosphate-dependent glycine decarboxylase), H protein (a lipoic acid-containing protein), T protein (a tetrahydrofolate-requiring enzyme), and L protein (a lipoamide dehydrogenase). The protein encoded by this gene is the H protein, which transfers the methylamine group of glycine from the P protein to the T protein. Defects in this gene are a cause of nonketotic hyperglycinemia (NKH). Two transcript variants, one protein-coding and the other probably not protein-coding,have been found for this gene. Also, several transcribed and non-transcribed pseudogenes of this gene exist throughout the genome.[provided by RefSeq, Jan 2010] (NCBI Entrez Gene Database, 2653)

Set type: gene perturbation
Association: gene-gene perturbation associations by differential expression of gene A following perturbation of gene B
Measurement: gene expression by RNA-seq

Increased expression (186):
ADAP1, CATSPER3, AQP7, CD36, PATE2, RGPD3, KIAA0319, TAS1R1, DTX3L, AKNAD1, ATOH7, GYPB, OAF, SLC2A2, MGAT4D, IL10RA, CFAP119, PTGER4, SERPINB8, TMEM184A, THTPA, ZNF560, UGT1A7, NDST4, PCDHB6,
PKP1, NFAM1, DLD, SSTR1, TKTL1, OR2B2, PDRG1, CXorf65, SLC39A5, MMP20, HBB, NPIPA3, RIMBP3C, OC90, SPDYE11, ACVRL1, CBY3, CD68, H3-7, SLC28A3, MOGAT3, GNAT3, LGR5, SFTPB, ADAD2,
SPAM1, WNT9B, AP5M1, MS4A3, GATA1, MYL10, DOK2, TRIM31, KLB, ROPN1B, PTH1R, TLE7, FYB1, DENND11, PMIS2, RNF227, SPDYE9, ACP4, OR2D3, C6, BSND, RAB9A, CHRNG, RAET1G, DMP1,
MAP1LC3C, PCDHB11, C10orf67, IL6, TPTE, PGC, SLC45A2, KLRF2, CCR9, C2CD3, TACR2, RGS21, SMIM31, SLC36A3, WNT7B, NUPR1, CPA2, SLC6A13, WFDC6, KLF2, RTBDN, PKHD1L1, CLRN2, C11orf91, BTNL2,
ADGRA1, SYNE3, EHF, CTCFL, KRT3, IFITM5, ISL2, FBXO47, SLC17A6, CNGB1, DKK1, WNT10B, SAMD4A, CASQ1, KCNA1, OR13G1, ORM2, CYTH4, SLC38A8, IGLL1, OTOP2, ITGA8, PRPH, GPR12, ESAM,
DTWD2, AREG, PTCRA, SLC22A6, CTAG2, MROH2A, C1orf105, MAP4K4, ZC3H11B, IRX4, KRTAP13-4, CD34, MRGPRX3, PIK3R6, UBD, DBH, MRC1, CRYAA, TRPC5OS, CHRNB3, C5AR2, ADGRF1, TMEM150B, MT1A, PRSS56,
GRM4, TIMM8A, MYLK2, WDR64, XYLT1, GABARAPL2, BORA, DENND5A, RELL1, VPS35L, CASS4, TTC14, PLK1, RAPGEFL1, OGT, GYS1, IMMT, PCDH7, FLNB, MPP7, LYL1, VCAN, PELI3, ZNF830, ADCK1,
AASDH, SLC25A44, POLR2C, GINS1, KLHDC7A, PTPN2, AKAP17A, TSPYL1, USP12, MNAT1, STX10

Decreased expression (102):
SIX1, CSP2, ADAM32, GCSH, DNAJA3, P2RX7, EGFL6, OR2B6, IQCC, POSTN, ABCG5, RAC1, TMC2, TSPEAR, ALOX15, LEP, ACTG2, KIF1C-AS1, TERB1, TARS3, STUM, OTOF, SPCS2, ARLN, CNTN3,
SAMD15, CFAP45, NR1I3, CLIP4, CHRD, PCDHB12, PCDHA7, CD22, ZFPM2, KIF9, LGALS3BP, KLF5, EFCAB9, SLC45A1, KLK11, ANKUB1, PRAP1, SEZ6L, GJC3, PPP1R3E, LRRC31, KCNH1, SLC51B, SNX6, ARL5B,
AUTS2, DCDC1, FAM78B, INO80C, UBE2F, RPL22L1, ADAMTS9, CCDC92B, BAHD1, ICAM4, CYP3A7, KCND1, XYLB, IGSF5, MAGOH, CCN2, SMIM12, SLC22A1, GAB1, CLC, VEZT, GPSM2, NUBP2, E4F1, PRKACB,
CCDC181, SUSD5, DHRS2, HPCAL1, KCNQ2, NLRP10, HLA-G, RPL11, RAB40A, GPR183, FGFR3, FOXO1, FTH1, OMD, GTPBP6, MYH3, C1orf53, TMEM31, SLC35D2, MAFA, ERV3-1, IGF1, TCEA2, POLR1C, FGD3,
CAMSAP3, STEAP2
